# CRCGN014_HEPG2_3H:L15

Organism: Homo sapiens
Source: Harmonizome dataset Carcinogenome Chemical Perturbation Carcinogenicity Signatures
Set type: small molecule perturbation
Association: gene-small molecule perturbation associations by differential expression of gene following small molecule perturbation
Measurement: gene expression by L1000 assay

urea 42.0 um perturbation at 3 h in HEPG2 (Carcinogenome)

Increased expression (32):
GSTZ1, RFNG, MAP7, GPER1, CGRRF1, PPARG, CXCL2, CCNA1, CIAO3, NUDT9, BZW2, ABCC5, E2F2, CCL2, HERC6, SMIM40, MYLK, NOSIP, LOC122526780, GATA2, IKBKE, PRKCH, CTTN, PGAM4, S100A3,
FGF8, CCL5, GALNT10, TIMM8A, CYP24A1, BMP4, CORO1A

Decreased expression (24):
- CCNB2 (cyclin B2)
- GNAS (GNAS complex locus)
- OXA1L (OXA1L mitochondrial inner membrane insertase)
- MAPK13 (mitogen-activated protein kinase 13)
- DNAJA3 (DnaJ heat shock protein family (Hsp40) member A3)
- NUP85 (nucleoporin 85)
- PCCB (propionyl-CoA carboxylase subunit beta)
- LDHD (lactate dehydrogenase D)
- MAP4K4 (mitogen-activated protein kinase kinase kinase kinase 4)
- STK25 (serine/threonine kinase 25)
- SCAND1 (SCAN domain containing 1)
- PCNA (proliferating cell nuclear antigen)
- CCDC86 (coiled-coil domain containing 86)
- CNDP2 (carnosine dipeptidase 2)
- CCNH (cyclin H)
- ISOC1 (isochorismatase domain containing 1)
- ST6GALNAC2 (ST6 N-acetylgalactosaminide alpha-2,6-sialyltransferase 2)
- IDH1 (isocitrate dehydrogenase (NADP(+)) 1)
- ZNF586 (zinc finger protein 586)
- SNX11 (sorting nexin 11)
- RHEB (Ras homolog, mTORC1 binding)
- NECAP1 (NECAP endocytosis associated 1)
- FGFR4 (fibroblast growth factor receptor 4)
- CAB39 (calcium binding protein 39)
